CRCGN015_MCF10A.TP53.M_24H:L18
Homo sapiens, Harmonizome dataset Carcinogenome Chemical Perturbation Carcinogenicity Signatures

2,3-dibromo-1-propanol 11.2 um perturbation at 24 h in MCF10A.TP53.M (Carcinogenome)

Set type: small molecule perturbation
Association: gene-small molecule perturbation associations by differential expression of gene following small molecule perturbation
Measurement: gene expression by L1000 assay

Increased expression (20):
TBX2, KCTD5, FGFR4, ACAA1, HBB, NFATC3, TERT, KRI1, APOE, RRP12, SATB1, MAP3K7, MEST, AGER, SLC35A1, TRPV6, PPP1R3C, PDLIM1, DENND2D, ADRA2B

Decreased expression (23):
CNDP2, CD81, HMG20B, AKR7A2, MRPS2, BASP1, FOS, CIAPIN1, ATP11B, PAEP, MTERF3, CHORDC1, CDC42, NSMF, PPP1R26, DECR1, CDC42SE1, NGRN, RLF, AKR7A3, TP53, DNAJC3, RAB1B
